Organism: Homo sapiens
Source: Enrichr library LINCS L1000 Chem Pert
Set type: genes differentially expressed after treatment with a drug or compound
Resource: https://clue.io/

Up-regulated or higher (71):
FADS1, SQLE, RAP1GAP, MAN2A1, CAPN1, MFAP5, S100P, PEG3, RPS4Y1, DDIT4, TACSTD2, IGFBP4, OBSL1, HMGCS1, PVALB, TBC1D9, CTSH, DHRS2, SELENOP, TFAP2B, PERP, APOD, IGKC, MOCOS, AKAP12,
STK26, TRIM29, DUSP1, MAST4, KDM5D, SYNGR3, CFD, VAT1, CD9, AQP3, AKR1C3, SQSTM1, RTN2, HES1, SLC5A6, ALB, GATA3, SCARB1, SERPINF1, HMOX1, SERPINA3, ST6GALNAC2, TSKU, LDLR, SCD,
FN1, ALDOA, RHOB, FEZ2, KRT19, S100A14, EBP, SLC6A8, MCOLN1, AKR1C1, DDX3Y, NEAT1, RNASE1, JUND, LSS, CSTA, CDKN1C, CYP4B1, SPP1, PHLDA2, AKR1C2

Down-regulated or lower (29):
- BCHE (butyrylcholinesterase)
- BDH1 (3-hydroxybutyrate dehydrogenase 1)
- CCDC86 (coiled-coil domain containing 86)
- CEACAM7 (CEA cell adhesion molecule 7)
- EPHA3 (EPH receptor A3)
- F3 (coagulation factor III, tissue factor)
- FOXF1 (forkhead box F1)
- GALC (galactosylceramidase)
- GOLM1 (golgi membrane protein 1)
- ID1 (inhibitor of DNA binding 1)
- ID3 (inhibitor of DNA binding 3)
- IFT57 (intraflagellar transport 57)
- LMO3 (LIM domain only 3)
- LPAR6 (lysophosphatidic acid receptor 6)
- MYBL1 (MYB proto-oncogene like 1)
- NETO2 (neuropilin and tolloid like 2)
- NKX2-1 (NK2 homeobox 1)
- NRGN (neurogranin)
- PRKACB (protein kinase cAMP-activated catalytic subunit beta)
- PSPH (phosphoserine phosphatase)
- PTTG1 (PTTG1 regulator of sister chromatid separation, securin)
- PXMP2 (peroxisomal membrane protein 2)
- RGS4 (regulator of G protein signaling 4)
- RPL36AL (ribosomal protein L36a like)
- SCG5 (secretogranin V)
- SLC11A2 (solute carrier family 11 member 2)
- SLC4A4 (solute carrier family 4 member 4)
- SRGN (serglycin)
- TMEM100 (transmembrane protein 100)

Gene list: LJP007 MCF7 24H-WZ-4002-10
